Organism: Homo sapiens
Source: CM4AI KOLF21J CRISPRi Gene Perturbation Atlas, Harmonizome

Up-regulated genes (276):
AANAT, ABCG5, ABHD13, ACE2, ADAMTSL5, ADAT3, ADRA2B, AFM, AJAP1, AKR7L, ALAS2, ANKRD34A, ANKRD40CL, AP1S2, APBB1IP, ARSD, ASB4, ASCL2, ASPSCR1, ATG7, ATP2B3, AUTS2, BANP, BCL2, BEX1,
BSX, BTBD18, BTC, C10orf67, C17orf113, C18orf63, C19orf44, C1orf141, C1QTNF1, C1QTNF7, C8orf48, CACNG3, CAMK1G, CASKIN1, CATSPERZ, CAVIN2, CCDC83, CCER2, CCL25, CCL26, CCN5, CD177, CD300A, CD300LF, CD300LG,
CD38, CD8B, CELA1, CEP19, CES3, CHAD, CHIT1, CHRNA2, CIAO3, CIDEB, CIMAP1D, CLEC18B, CNGB1, COL6A5, COPG1, CRYAA, CSGALNACT1, CX3CL1, CXCL1, CXCL16, CYP3A4, DIO1, DLL3, DLL4, DMRT2,
DMXL1, DNAH10, DNAH12, DONSON, DUSP13B, E2F4, EBF3, EBLN1, EFCC1, EIF1B, EPC1, ERAL1, ERICH6, EXOC3L1, F7, FADS6, FAM124A, FAM153A, FBXO40, FBXO47, FGR, FIBIN, FLACC1, FMO3, FOXJ1,
GIPC3, GLIPR1L2, GLYATL1B, GOLGA8J, GOLGA8M, GPR52, GPRC5A, GRAPL, GRIA2, GSTT2, H2BC13, HBG2, HCLS1, HES2, HES7, HHATL, HJV, HLX, HMGN4, ICAM4, IL11RA, IL12RB1, IL20, IL21, IL22RA1,
INSR, IRS4, ITFG2, KCNK15, KCNS1, KHSRP, KIAA0319L, KIF4B, KISS1, KLHL15, KLHL33, KLRK1, KNG1, LCT, LDLRAD2, LMO1, LOC124903233, LONRF2, LRRC46, LVRN, MAGIX, MFNG, MIA, MIP, MKRN2OS,
MOS, MPO, MRLN, MRPL39, MRPL46, MST1, MUC20, NANOS2, NCCRP1, NEFM, NHLH1, NIBAN3, NLRP1, NTRK2, NUDT17, NXT2, OCSTAMP, OLAH, OPA1, OPRM1, OR2AT4, OR2J2, OR4D1, OR52A5, OR56B2,
P3H4, PABPC1L2A, PAK3, PCDH20, PCDHGA4, PDCL3, PDE11A, PDK4, PDYN, PIRT, PIWIL1, PLCZ1, PLEK2, PLXNA2, PLXNC1, PRAP1, PRSS57, PSCA, PSMA8, PSMG2, PSORS1C2, PTH, RASA4, RASGRP3, RBMXL3,
RDH16, REN, RFPL2, RGS4, RGS8, RIPPLY2, RNF227, RPL5, RPLP0, RTCB, SAXO4, SELE, SENP2, SFTPB, SFTPD, SHE, SIM1, SINHCAF, SIRT1, SLC11A1, SLC16A7, SLC17A8, SLC22A16, SLC22A25, SLC25A45,
SLC39A1, SLC45A2, SLC6A1, SLCO1B3, SLCO1C1, SMCO1, SNAI2, SPAG8, SPATA31E1, SPATA31G1, SPNS2, SPRR2F, STAT4, SUCLA2, SYT15, TAS2R10, TAS2R19, TBC1D19, TBX10, TBXA2R, TET1, TEX101, TF, TICAM1, TLR2,
TMEM238L, TMEM31, TMEM86B, TMPRSS7, TNFAIP3, TNFSF15, TP53INP2, TP53TG5, TREH, TRIM31, TRIM47, TRIM74, TSLP, TTC36, UACA, UFL1, UGT2B4, UGT2B7, UMAD1, VPS26C, VTCN1, VXN, XCL1, ZBTB42, ZNF614,
ZSCAN30

Silenced gene: ADAM9
